Organism: Homo sapiens
Source: Enrichr library LINCS L1000 Chem Pert Consensus Sigs
Set type: genes differentially expressed after treatment with a drug or compound
Resource: https://maayanlab.cloud/sigcom-lincs/#/Download

Up-regulated or higher (244):
ABHD2, ACD, ACSL3, ACTA1, ADAP1, AFP, AHSG, ALCAM, ALDH8A1, ALG8, APLP2, APOA2, APOM, ARAP2, ARHGAP32, ARHGEF40, ASAP1, ASGR2, ATAD2, ATP5F1D, ATP8A1, ATXN7L3B, AZIN1, BANF1, BAZ1A,
BCL6, BID, BMP7, C4BPB, CA9, CADM1, CAMK2B, CAMK2N1, CAPN3, CCDC47, CCN1, CD1A, CD1B, CD1C, CD1E, CD4, CDC14B, CDH2, CDV3, CEMIP, CHD8, CHI3L1, CLASRP, CLNS1A, COL15A1,
COQ8A, CPVL, CRYBG1, CSF1R, CSF3R, CXCL8, CYP4F3, DBI, DCPS, DDAH1, DEPTOR, DHCR7, DHFR, DHRS2, DIO1, DIRAS3, DKK1, DLST, DPYD, DST, EEF1D, EFR3A, EIF3E, EML4, ENO3,
EPB41L2, EPHB2, EPN2, ESRP1, ETV1, F13A1, F2R, F5, FABP1, FABP7, FBN2, FBP1, FCER1A, FCHSD2, FERMT1, FUS, FZD6, GALNT12, GANAB, GAS2, GLUL, GNAS, GOLGA8A, GPC3, GPM6A,
GSTT1, HIP1, HMG20B, HOMER3, HSPA8, IGFBP5, IKBKE, IL17RB, IL27RA, INPPL1, INSIG1, INSR, IPCEF1, ISOC1, KDM5D, KLHDC8A, LBH, LGR5, LIPG, LMNB1, LMNB2, LSM5, LYN, MAN2A1, MAP3K5,
MARCKSL1, MCCC2, MEX3D, MPZL2, MUC5B, MXRA5, MYBL1, MYH11, MYL2, MYL3, MYO7A, NAV2, NDRG1, NDRG2, NFATC3, NPIPA1, NRP1, NUP85, OAZ1, OBSL1, OXR1, OXTR, PAH, PAK1, PDIA3,
PHACTR2, PHKA1, PICALM, PKIA, PLA2G2A, PLEKHB1, PLEKHJ1, PLOD2, PLXNA1, PLXNB1, PODXL, PRMT1, PRPF19, PRSS21, PSRC1, PTX3, R3HDM4, RAB25, RAD21, RAD23B, RALGDS, RASA4, RASSF4, RELB, RFC2,
RGS17, RNASE6, RNF128, RNF167, RPL36, RPS6KA4, RSF1, RUBCNL, S100A2, SALL1, SATB2, SCD, SCD5, SCRN1, SERPINA1, SH3GLB2, SLC47A1, SLCO1B3, SNTB1, SPRY4, SPTSSA, SQLE, SRC, SRRM2, SRSF1,
SRSF5, ST14, STAR, SYNJ2, TACSTD2, TAGLN, TAGLN2, TBC1D4, TBX3, TF, TFF3, THAP12, THBS2, TIMM9, TLE5, TLK2, TMED9, TMEM158, TMEM259, TMEM63A, TNNC1, TOX3, TP53, TPM3, TRAPPC3,
TRIM44, TRPM3, TSEN2, TSHR, TSPAN5, TTN, U2AF1, UBR5, UCP2, VAPB, VEGFA, YBX3, YWHAZ, ZC2HC1A, ZIC1, ZNF266, ZNF430, ZNF586, ZNF91

Down-regulated or lower (246):
ABCC4, ABCG2, ACOT9, ADAMDEC1, ADD3, ADGRG2, ADIRF, AHNAK2, AKAP12, AKR1C3, ALOX5, ANKMY2, ANXA4, APLP1, APOO, ARG2, ARL3, ARNT2, ARPP21, ASNS, ASXL2, ATF3, AVPI1, BICC1, BIRC3,
BPGM, BTG3, CASP10, CCRL2, CD36, CD38, CD40, CD52, CFH, CHAC1, CHN1, CHST15, CKB, CKS1B, CLDN1, CLU, CNN3, COL21A1, CRABP2, CRELD2, CRIP1, CRISP3, CRYM, CSF2RB, CSRP2,
CST7, CSTA, CTH, CXCL13, CYB5A, CYP1A1, CYP1B1, DAAM2, DCLK1, DDIT4, DEFB1, DIPK1A, DLD, DNAJC12, DOCK4, ECM2, EDNRA, EFHC1, ENPP4, EPHA3, EPYC, ETNK1, EZR, FABP4, FABP5,
FABP6, FADS3, FEZ1, FKBP11, FKBP1B, FKBP4, FN1, FRZB, FTH1, FUCA1, GALC, GAS1, GJA1, GLA, GMFB, GNG11, GNS, GPC4, GPM6B, GPNMB, GPRC5C, GRB7, GREM1, GTPBP1, GUCY1A1,
GULP1, GZMA, HBEGF, HIC2, HMGN3, HMOX1, HSPA13, HSPB8, HTRA1, ICAM2, IFI27, IFRD1, IFT27, IGLL1, ISG20, ISL1, JAG1, JCHAIN, JMJD6, KDELR3, KRT19, L1CAM, LAMP5, LARP6, LEPROTL1,
LPAR1, LPL, LRRC17, LTF, LUM, LXN, MAGED1, MALL, MDK, MECOM, MID1, MLF1, MMD, MN1, MT1M, MXRA7, MYOF, NAT1, NDN, NEFH, NEFM, NID2, NLRP2, NME7, NPY,
NPY1R, NXN, ODC1, ORC1, ORM1, OSR2, P3H1, PCNA, PDE4B, PDGFRL, PENK, PFKFB3, PIP, PIR, PJA1, PLA2G4A, PLEKHM1, PLIN2, PLP1, PLTP, PMP22, POLR2I, PON2, PPP1R3C, PPP3CA,
PRDX4, PRKACB, PRKAR2B, PRKCZ, PRODH, PRUNE2, PTGDS, RAB13, RAB9A, RAP1B, RAPGEF2, RBPMS, RGCC, RHOF, RIMS3, RNASE1, RPS4Y1, RUNX3, S100A9, S100P, SAMSN1, SAP30, SCUBE2, SELENBP1, SERTAD3,
SH3BGR, SIK1, SLAMF7, SLC26A2, SLC30A1, SLPI, SMC1A, SNAP25, SOX9, SPAG6, SPON1, SRGN, SSBP2, SSPN, SST, STK10, STK17A, STN1, STOM, STXBP1, SUPV3L1, SV2C, SYNPO, SYT1, TCIM,
THAP11, TMEM35A, TMEM47, TNFAIP6, TOB1, TSPAN13, TSPAN3, TUBA1A, TUBB2A, TUBB2B, UCHL1, UPP1, UROD, UROS, VCAM1, WASF1, WTAP, XPNPEP1, YME1L1, YPEL5, ZNF423

Set: Sulfadimidine
